# CPC006 SNGM 6H-ingenol 3, 20-dibenzoate-10.0

Organism: Homo sapiens
Source: Enrichr library LINCS L1000 Chem Pert
Set type: genes differentially expressed after treatment with a drug or compound
Resource: https://clue.io/

Up-regulated or higher (143):
- KAT7 (lysine acetyltransferase 7)
- ASIC2 (acid sensing ion channel subunit 2)
- ATP6V0C (ATPase H+ transporting V0 subunit c)
- HEMK1 (HemK methyltransferase 1, mitochondrial release factors N(5)-glutamine)
- EOLA1 (endothelium and lymphocyte associated ASCH domain 1)
- INTS3 (integrator complex subunit 3)
- HERC6 (HECT and RLD domain containing E3 ubiquitin protein ligase family member 6)
- BHMT (betaine--homocysteine S-methyltransferase)
- GTF2H2B (general transcription factor IIH subunit 2B (pseudogene))
- AGO2 (argonaute RISC catalytic component 2)
- RAD51C (RAD51 paralog C)
- KHDRBS3 (KH RNA binding domain containing, signal transduction associated 3)
- ASPN (asporin)
- CARMIL1 (capping protein regulator and myosin 1 linker 1)
- ATOSB (atos homolog B)
- SLC14A2 (solute carrier family 14 member 2)
- IGFBP6 (insulin like growth factor binding protein 6)
- ANXA11 (annexin A11)
- PPIL2 (peptidylprolyl isomerase like 2)
- IFNA2 (interferon alpha 2)
- CASP10 (caspase 10)
- ATP6V1E1 (ATPase H+ transporting V1 subunit E1)
- PSIP1 (PC4 and SRSF1 interacting protein 1)
- PRY (PTPN13 like Y-linked)
- CLN8 (CLN8 transmembrane ER and ERGIC protein)
- SHTN1 (shootin 1)
- ZNHIT2 (zinc finger HIT-type containing 2)
- HNRNPAB (heterogeneous nuclear ribonucleoprotein A/B)
- CYP2A6 (cytochrome P450 family 2 subfamily A member 6)
- HAUS5 (HAUS augmin like complex subunit 5)
- RAP1GAP (RAP1 GTPase activating protein)
- ZNF451 (zinc finger protein 451)
- KIF5B (kinesin family member 5B)
- CCDC144A (coiled-coil domain containing 144A)
- ITGA2B (integrin subunit alpha 2b)
- CCND1 (cyclin D1)
- CNPY2 (canopy FGF signaling regulator 2)
- PRPF18 (pre-mRNA processing factor 18)
- LTBP4 (latent transforming growth factor beta binding protein 4)
- NOP14-AS1 (NOP14 antisense RNA 1)
- CEBPD (CCAAT enhancer binding protein delta)
- GINS4 (GINS complex subunit 4)
- ARHGEF3 (Rho guanine nucleotide exchange factor 3)
- LAP3 (leucine aminopeptidase 3)
- CTRB2 (chymotrypsinogen B2)
- ZNF783 (zinc finger protein 783)
- AQP1 (aquaporin 1 (Colton blood group))
- ME2 (malic enzyme 2)
- EPB41L3 (erythrocyte membrane protein band 4.1 like 3)
- CTBP2 (C-terminal binding protein 2)
- ACO1 (aconitase 1)
- EMC7 (ER membrane protein complex subunit 7)
- DDX31 (DEAD-box helicase 31)
- FAIM (Fas apoptotic inhibitory molecule)
- ATF7IP (activating transcription factor 7 interacting protein)
- BIRC2 (baculoviral IAP repeat containing 2)
- CHMP1B (charged multivesicular body protein 1B)
- DHRS7 (dehydrogenase/reductase 7)
- PRAME (PRAME nuclear receptor transcriptional regulator)
- PHKB (phosphorylase kinase regulatory subunit beta)
- ASMT (acetylserotonin O-methyltransferase)
- CERS4 (ceramide synthase 4)
- EHD1 (EH domain containing 1)
- VARS1 (valyl-tRNA synthetase 1)
- ATXN10 (ataxin 10)
- ATXN2L (ataxin 2 like)
- APEH (acylaminoacyl-peptide hydrolase)
- AHNAK (AHNAK nucleoprotein)
- KAT8 (lysine acetyltransferase 8)
- AKR1B1 (aldo-keto reductase family 1 member B)
- FAM149B1 (family with sequence similarity 149 member B1)
- ABCA5 (ATP binding cassette subfamily A member 5)
- ESR1 (estrogen receptor 1)
- CENPS (centromere protein S)
- NUSAP1 (nucleolar and spindle associated protein 1)
- KIF5C (kinesin family member 5C)
- NFKBIA (NFKB inhibitor alpha)
- CYP3A43 (cytochrome P450 family 3 subfamily A member 43)
- CEP85 (centrosomal protein 85)
- CLCNKB (chloride voltage-gated channel Kb)
- DCUN1D4 (defective in cullin neddylation 1 domain containing 4)
- ITGA7 (integrin subunit alpha 7)
- NUBP2 (NUBP iron-sulfur cluster assembly factor 2, cytosolic)
- EIF4E2 (eukaryotic translation initiation factor 4E family member 2)
- POU3F2 (POU class 3 homeobox 2)
- ACHE (acetylcholinesterase (Yt blood group))
- ELOVL5 (ELOVL fatty acid elongase 5)
- B4GALT4 (beta-1,4-galactosyltransferase 4)
- HOXA1 (homeobox A1)
- LRBA (LPS responsive beige-like anchor protein)
- ATP2C1 (ATPase secretory pathway Ca2+ transporting 1)
- TPI1 (triosephosphate isomerase 1)
- ABCA6 (ATP binding cassette subfamily A member 6)
- BCL2 (BCL2 apoptosis regulator)
- CORIN (corin, serine peptidase)
- FZD3 (frizzled class receptor 3)
- GMCL1 (germ cell-less 1, spermatogenesis associated)
- CLDN7 (claudin 7)
- BCLAF1 (BCL2 associated transcription factor 1)
- AAGAB (alpha and gamma adaptin binding protein)
- ARID5B (AT-rich interaction domain 5B)
- PTK2B (protein tyrosine kinase 2 beta)
- ASPA (aspartoacylase)
- MTMR7 (myotubularin related protein 7)
- CEP72 (centrosomal protein 72)
- ATP11A (ATPase phospholipid transporting 11A)
- DDX28 (DEAD-box helicase 28)
- EPHA3 (EPH receptor A3)
- ALG8 (ALG8 alpha-1,3-glucosyltransferase)
- NR0B2 (nuclear receptor subfamily 0 group B member 2)
- DGKG (diacylglycerol kinase gamma)
- SH3BP5 (SH3 domain binding protein 5)
- DBH (dopamine beta-hydroxylase)
- IL17RC (interleukin 17 receptor C)
- PCLAF (PCNA clamp associated factor)
- CCR9 (C-C motif chemokine receptor 9)
- PLS1 (plastin 1)
- EGF (epidermal growth factor)
- ATP2B1 (ATPase plasma membrane Ca2+ transporting 1)
- CNDP2 (carnosine dipeptidase 2)
- ERG (ETS transcription factor ERG)
- APAF1 (apoptotic peptidase activating factor 1)
- EZH2 (enhancer of zeste 2 polycomb repressive complex 2 subunit)
- FBXL12 (F-box and leucine rich repeat protein 12)
- TSPAN3 (tetraspanin 3)
- CLN5 (CLN5 lysosomal BMP synthase)
- ARID4A (AT-rich interaction domain 4A)
- HLF (HLF transcription factor, PAR bZIP family member)
- NR0B1 (nuclear receptor subfamily 0 group B member 1)
- NPTN (neuroplastin)
- CCDC106 (coiled-coil domain containing 106)
- KIF2C (kinesin family member 2C)
- NUDT9 (nudix hydrolase 9)
- CDC42EP4 (CDC42 effector protein 4)
- AK2 (adenylate kinase 2)
- ATP1A1 (ATPase Na+/K+ transporting subunit alpha 1)
- DUSP6 (dual specificity phosphatase 6)
- NPRL3 (NPR3 like, GATOR1 complex subunit)
- BCL2L10 (BCL2 like 10)
- BAIAP2 (BAR/IMD domain containing adaptor protein 2)
- SMARCD2 (SWI/SNF related BAF chromatin remodeling complex subunit D2)
- DOCK9 (dedicator of cytokinesis 9)
- PRAF2 (PRA1 domain family member 2)

Down-regulated or lower (106):
- ABCE1 (ATP binding cassette subfamily E member 1)
- ACO2 (aconitase 2)
- ACOX1 (acyl-CoA oxidase 1)
- ACRV1 (acrosomal vesicle protein 1)
- ADAM17 (ADAM metallopeptidase domain 17)
- ADAMTS7 (ADAM metallopeptidase with thrombospondin type 1 motif 7)
- AFF1 (ALF transcription elongation factor 1)
- AGL (amylo-alpha-1,6-glucosidase and 4-alpha-glucanotransferase)
- AGPAT4 (1-acylglycerol-3-phosphate O-acyltransferase 4)
- AKAP7 (A-kinase anchoring protein 7)
- AKAP8L (A-kinase anchoring protein 8 like)
- ALOX5 (arachidonate 5-lipoxygenase)
- AMOT (angiomotin)
- ANAPC5 (anaphase promoting complex subunit 5)
- ANK1 (ankyrin 1)
- ANO3 (anoctamin 3)
- APIP (APAF1 interacting protein)
- ARIH1 (ariadne RBR E3 ubiquitin protein ligase 1)
- ARL3 (ARF like GTPase 3)
- ARMH3 (armadillo like helical domain containing 3)
- ASF1B (anti-silencing function 1B histone chaperone)
- ASS1 (argininosuccinate synthase 1)
- ATP11A (ATPase phospholipid transporting 11A)
- ATP6V0A2 (ATPase H+ transporting V0 subunit a2)
- ATP7A (ATPase copper transporting alpha)
- AVIL (advillin)
- B4GALT3 (beta-1,4-galactosyltransferase 3)
- BEX4 (brain expressed X-linked 4)
- BTD (biotinidase)
- CA4 (carbonic anhydrase 4)
- CBLB (Cbl proto-oncogene B)
- CCL22 (C-C motif chemokine ligand 22)
- CD55 (CD55 molecule (Cromer blood group))
- CD82 (CD82 molecule)
- CDC42 (cell division cycle 42)
- CEBPB (CCAAT enhancer binding protein beta)
- CEP135 (centrosomal protein 135)
- CHIC2 (cysteine rich hydrophobic domain 2)
- CLUL1 (clusterin like 1)
- CNPY2 (canopy FGF signaling regulator 2)
- COPB2 (coat protein complex I subunit beta 2)
- COX7A2 (cytochrome c oxidase subunit 7A2)
- CRKL (CRK like proto-oncogene, adaptor protein)
- CYP4A11 (cytochrome P450 family 4 subfamily A member 11)
- DDB2 (damage specific DNA binding protein 2)
- DMAC2 (distal membrane arm assembly component 2)
- DNAH3 (dynein axonemal heavy chain 3)
- DNAJB2 (DnaJ heat shock protein family (Hsp40) member B2)
- DNASE2 (deoxyribonuclease 2, lysosomal)
- DPT (dermatopontin)
- DTX2 (deltex E3 ubiquitin ligase 2)
- DUSP4 (dual specificity phosphatase 4)
- DUSP7 (dual specificity phosphatase 7)
- EDA2R (ectodysplasin A2 receptor)
- EPB41L1 (erythrocyte membrane protein band 4.1 like 1)
- EPHB1 (EPH receptor B1)
- FAM135A (family with sequence similarity 135 member A)
- FAM184A (family with sequence similarity 184 member A)
- FH (fumarate hydratase)
- G3BP2 (G3BP stress granule assembly factor 2)
- GADD45A (growth arrest and DNA damage inducible alpha)
- GAL (galanin and GMAP prepropeptide)
- GFPT1 (glutamine--fructose-6-phosphate transaminase 1)
- GP9 (glycoprotein IX platelet)
- GRAMD1C (GRAM domain containing 1C)
- GTF2E2 (general transcription factor IIE subunit 2)
- HDAC6 (histone deacetylase 6)
- HNRNPH2 (heterogeneous nuclear ribonucleoprotein H2)
- HNRNPL (heterogeneous nuclear ribonucleoprotein L)
- HPCAL4 (hippocalcin like 4)
- IMPDH1 (inosine monophosphate dehydrogenase 1)
- IQGAP1 (IQ motif containing GTPase activating protein 1)
- JAG1 (jagged canonical Notch ligand 1)
- JMJD7 (jumonji domain containing 7)
- KDM4A (lysine demethylase 4A)
- LAGE3 (L antigen family member 3)
- LHX1 (LIM homeobox 1)
- LSR (lipolysis stimulated lipoprotein receptor)
- MAMLD1 (mastermind like domain containing 1)
- MAP3K4 (mitogen-activated protein kinase kinase kinase 4)
- MAPKAPK2 (MAPK activated protein kinase 2)
- MYO1F (myosin IF)
- NALF2 (NALCN channel auxiliary factor 2)
- NAV2 (neuron navigator 2)
- NR4A3 (nuclear receptor subfamily 4 group A member 3)
- NTRK2 (neurotrophic receptor tyrosine kinase 2)
- NTRK3 (neurotrophic receptor tyrosine kinase 3)
- NUS1P3 (NUS1 pseudogene 3)
- PPWD1 (peptidylprolyl isomerase domain and WD repeat containing 1)
- PTPRA (protein tyrosine phosphatase receptor type A)
- RECK (reversion inducing cysteine rich protein with kazal motifs)
- REEP4 (receptor accessory protein 4)
- RMC1 (regulator of MON1-CCZ1)
- RPAP1 (RNA polymerase II associated protein 1)
- SEC61A2 (SEC61 translocon subunit alpha 2)
- SPAG7 (sperm associated antigen 7)
- TAPBPL (TAP binding protein like)
- TBC1D9B (TBC1 domain family member 9B)
- TGM3 (transglutaminase 3)
- TIMCC (TIM double twin CX3C motif chaperone)
- TIMM17B (translocase of inner mitochondrial membrane 17B)
- TMEM97 (transmembrane protein 97)
- TP53BP1 (tumor protein p53 binding protein 1)
- TRIM13 (tripartite motif containing 13)
- ZNF821 (zinc finger protein 821)
- ZNF862 (zinc finger protein 862)
